# CPC013 PC3 6H-BRD-K87909389-10.0

Organism: Homo sapiens
Source: Enrichr library LINCS L1000 Chem Pert
Set type: genes differentially expressed after treatment with a drug or compound
Resource: https://clue.io/

Up-regulated or higher (73):
ABR ADAM18 ADCY9 ADGRD2 AP1S1 APMAP BCLAF1 CASQ2 CCND2 CDC14B CDH6 CLCNKB CLOCK CTDP1 DOCK6 DPYSL4 DYNC1LI2 EID1 ENPP1 ERBIN F3 FEN1 FUBP1 GPRASP3 HLA-DRA
HSPA1L IDH3B IER3IP1 IFI44L IFNGR1 IGFALS ITGA2 ITSN1 JUN KAZN KBTBD11 KCNA3 KIR2DS3 KIR3DL1 KLK13 MACO1 MAPRE3 MSX1 NABP2 NEMP1 NOS2 NOTCH2 NRF1 NRP2 NSUN6
OGT PARD3 PDE4DIP PHC1 PPIA PROM1 PSG3 PTPRO RENBP RGS9 RIPOR1 TAF1D TG TGFB2 TM4SF1 TMEM156 TOX4 WDR59 WSB1 ZNF512B ZNF787 ZNF79 ZNHIT6

Down-regulated or lower (171):
HAND2, DNAI2, CD63, ABLIM1, IGHM, AGRP, FOXO1, JMJD6, RFC2, PPIL2, GOLGA2, CRHR1, CYP27B1, CCN2, URI1, STAT3, C3, SOX11, HLA-E, CCL5, LYRM1, KIF14, GALNT1, CCT6A, CCT8,
ARHGAP28, RAB3GAP1, CXCR4, FN1, CA4, AMACR, EGFR, SMNDC1, FOXC2, EIF4A1, EED, S100A13, HDAC6, ECHDC1, AHNAK, ARIH2, AP3S2, NNT, PSPH, DYNLT1, KAT6A, DNASE1L1, KIF5C, HSPH1, RHOV,
EHMT1, PHGDH, PPAT, ABCD2, CCNT2, CALCA, GFPT2, GOLGA7, HNRNPH2, BAP1, CASP10, BIN3-IT1, TFDP1, ZNF586, ASB1, RPN1, GJB1, DAP, ELF5, A1CF, ADGRL4, CD84, AASS, BHLHE40, ASIC2,
HEMK1, CCND3, DSG2, ARPC2, FAM149B1, TMCO1, FTCD, LPGAT1, GAS2, PSMD2, SKIC2, ARID5B, CDC42BPA, CHIC2, DOC2B, PAXBP1, ANXA6, CYP3A43, BNIP3L, PLCB3, AKT3, SORBS3, CARMIL1, FLJ42627, CA7,
HAS1, GNG11, DNAJA3, RECK, CREBBP, ARID3B, BTG3, COPS7A, CASP3, OXA1L, DEGS1, CBFB, DEPDC5, COPZ2, GYS1, SH3BP5, DNALI1, SPAG7, C11orf71, FOXA2, AMDHD2, GNA12, AQP4, SLC19A4P, ANKRD10,
ABCF1, ANXA5, ADH7, HSF1, FBXL6, HEG1, AUH, COL9A2, BUB1, EXTL3, ACTB, CLDN7, DCAF8, NUS1P3, DMAC2L, RXYLT1, CCR9, EDA, KLF9, TRMT5, CD180, CHD7, AK2, CD163, SGCB,
FAM149A, AURKA, HROB, ALX3, DNMBP, BAMBI, CEP135, APOM, MAP2K5, H4C4, MELK, APEH, AQP1, GNPDA1, CTF1, AQP8, DPYSL3, STAT5B, DPP6, GCFC2, JPT2
